# GLI1 INHIBITION HUMAN GSE36855 CREEDSID GENE 643 DOWN

Organism: Homo sapiens
Source: ChEA3 benchmark signatures
Content: genes that go down after a single transcription factor is knocked out, knocked down or overexpressed (GEO study)

Genes (298):
ABL2 AGAP12P AGAP4 AMY2B ANKRD1 ANKRD20A2P ANKRD46 AREG ARL14 ARMCX1 ARMCX6 ARRDC4 ATF3 B3GALT2 BBS1 BCAS2 BCL6 BDP1 BMP5 BUD31 BYSL CALCRL CCDC174 CCDC59 CCDC86
CCNL1 CD69 CDH18 CDK11B CFAP20 CHD2 CHMP1B CIRBP CLEC2B CLK1 CPEB4 CREB5 CREBRF CXCL8 DDIT3 DNAJB4 DUSP10 EAF1 EGR1 EID2B EIF1B EPB41L4A-AS1 EPM2AIP1 ETV1 F2RL2
FAM53C FLRT3 FOS FOSB FRS2 GADD45A GAS5 GDF15 GEM GLI3 GNL2 GOSR2 GPAM GTF2B GZF1 H2BC21 H2BC5 H3C6 H4C15 H4C8 HBEGF HDAC9 HSPA13 HSPB8 IFNB1
IKZF5 IL1A IL33R ILF3-DT ING3 IP6K2 JMJD1C KBTBD8 KDM4D KHDC4 KLHL41 KLRA1P KRABD4 KTI12 LAMTOR3 LINC00467 LOX LPAR6 LRRN3 LY6G5B MBIP MCM9 MED10 MED18 MIR100
MIR21 MIR519B MMP1 MPHOSPH10 MRPL32 MTX3 NABP1 NAV3 NBPF8 NRIP3 OSER1 PDK4 PDRG1 PEA15 PEG10 PLK2 PNISR PNN POLR1F POLR1HASP PPP1R15A PRDM1 PUS3 R3HCC1L RAB30
RAB3B RBM11 RBM48 RCAN1 RGS2 RGS4 RIOK2 RIT1 RND3 RNU1-28P RNU1-3 RNU2-1 RNU4ATAC RNU5D-1 RNU5E-1 RNU5F-1 RPSAP52 RSAD2 RSRC2 SBDS SCARNA9 SCARNA9L SDE2 SENP8 SESN2
SGK1 SLC3A2 SLC7A11 SLFN12 SLITRK6 SNAPC1 SNHG1 SNHG12 SNHG17 SNORA1 SNORA14B SNORA21 SNORA25 SNORA29 SNORA2A SNORA2B SNORA33 SNORA4 SNORA40 SNORA61 SNORA67 SNORA69 SNORA75 SNORA9 SNORD117
SNORD12C SNORD14E SNORD15A SNORD1B SNORD1C SNORD20 SNORD21 SNORD22 SNORD25 SNORD26 SNORD27 SNORD28 SNORD29 SNORD30 SNORD34 SNORD36A SNORD36B SNORD38B SNORD3D SNORD42A SNORD42B SNORD44 SNORD45C SNORD49A SNORD49B
SNORD4A SNORD4B SNORD5 SNORD50B SNORD52 SNORD54 SNORD58A SNORD59A SNORD60 SNORD61 SNORD63 SNORD73A SNORD74 SNORD75 SNORD77 SNORD78 SNORD79 SNORD80 SNORD96A SRFBP1 STC1 STK38L TAF13 TAF1A TGFB2
THAP2 TIGD1 TM2D2 TMEM140 TOM1L1 TRMT10C TSPYL4 TUFT1 TXNIP TXNL4B TYW2 ULBP1 UPF3B UQCRB USP30 UTP23 UTP3 VTRNA1-3 ZBED8L ZBTB6 ZFAND2A ZFP37 ZNF155 ZNF165 ZNF17
ZNF175 ZNF211 ZNF214 ZNF222 ZNF229 ZNF253 ZNF256 ZNF26 ZNF280A ZNF3 ZNF304 ZNF317 ZNF345 ZNF350 ZNF394 ZNF416 ZNF420 ZNF426 ZNF432 ZNF473 ZNF484 ZNF529 ZNF547 ZNF550 ZNF555
ZNF57 ZNF571 ZNF585A ZNF597 ZNF599 ZNF614 ZNF615 ZNF675 ZNF699 ZNF721 ZNF77 ZNF776 ZNF793 ZNF805 ZNF829 ZNF844 ZNF850 ZNF92 ZNG1F ZRANB2 ZRSR2P1 ZSCAN21 ZSCAN31
